Organism: Rattus norvegicus
Source: Enrichr library Drug Perturbations from GEO
Set type: genes differentially expressed after treatment with a drug or compound
Resource: http://www.ncbi.nlm.nih.gov/geo/

Up-regulated or higher (345):
Acaa2, Aco1, Acox1, Acsl1, Acta1, Actb, Actg1, Actg2, Acy1, Ager, Ak3, Akr1a1, Alb, Aldh2, Aldh7a1, Aldoa, Aldoc, Alkbh7, Anxa1, Anxa2, Ap2m1, Apex1, Apmap, Apoa2, Apoc1,
Apoc3, Apoe, App, Aqp1, Arf1, Arfgap2, Arg1, Arpc1b, Atp5f1b, Atp5f1c, Atp5f1e, Atp5mc2, Atp5pd, Atp6v1d, Bcat2, Bhmt, Bsg, C4b, C4bpa, Ca3, Calu, Capg, Capns1, Capza2, Cavin3,
Cbfb, Cbr1, Ccl11, Ccng1, Cd63, Cd74, Cd81, Cd82, Cd9, Cdc42, Cdo1, Cfb, Cfl1, Ckb, Clta, Clu, Cnp, Coro1b, Cox5a, Cox5b, Cox7a2, Cox7a2l, Cox8a, Cp, Cpa1,
Cpa3, Crabp2, Crip2, Csn3, Csrp1, Ctps2, Ctsb, Ctsc, Cyb5a, Cyb5r3, Cyc1, Cyp2c12, Cyp2c22, Cyp2c23, Cyp2c6, CYP2C6V2, Cyp2c7, Dbi, Dbp, Ddt, Defb4, Dgat1, Dynll1, Edf1, Eef1g,
Efemp1, Eif4a2, Eno1, Enpp3, Epcam, Ephx1, F3, Fabp1, Fasn, Fau, Fkbp1a, Fn1, Fth1, Ftl1, Gabarap, Gabarapl2, Gadd45a, Gapdh, Gas5, Gdi2, Gjb2, Glul, Gnai2, Gnas, Gpx1,
Gpx4, Grifin, Gsta1, Gsta4, Gsta5, Gstp1, Gstt2, H3f3b, Hadha, Hist1h2af, HNRNPA3-PS1, Hp, Hpd, Hpx, Hsp90ab1, Hspa8, Hspa9, Hspb1, Idh3g, Ifitm3, Ifrd1, Igf1, Igfbp3, Igfbp6, Irf3,
Itgb4, Itm2b, Ivd, Jup, Kng2, Krt14, Krt18, Krt19, Krt8, Lbp, Lcn2, Lemd2, Lgals1, Lgals3, Lgals9, Lipe, LOC100360507, LOC100361259, Cyp2c7l1, LOC100361879, LOC100362049, LOC100363434, RT1-CE15, Serpina3l, RT1-T24-4,
H2az2, LOC687048, Cox6b1, Rpl23a-ps20, Lum, Lyz2, Mapk3, Matr3, Mdh1, Mdh2, Metap2, Mfge8, Vsir, Mgst3, Mif, mt-Atp6, mt-Nd5, Mt1a, Mt2, Mtarc2, Mtmr10, Mtor, Myadm, Myl12a, Myl9,
Nat2, Nckap1, Ndrg2, Ndufa5, Ndufb10, Ndufb8, Ndufb9, Ndufc1, Ndufs5, Ndufs7, Nfkb1, Nfkbia, Nme2, Nucleolin, Oaz1, Orm1, Nupr1, Pabpc4, Papss1, Papss2, Park7, Pc, Pdap1, Pfn1, Pgap2,
Phb1, Pkm, Plpp2, Pnrc2, Postn, Pparg, Ppia, Ppib, Ppp1ca, Ppp1cb, Prdx1, Prdx2, Psmb3, Psmb8, Psmc3, Psme2, Ptma, Pxmp2, Rabac1, Reg3b, Rpl8l1, RGD1562409, Rpl12l2, Rilpl2, Rpl10,
Rpl10a, Rpl11, Rpl12, Rpl13a, Rpl14, Rpl15, Rpl17, Rpl17-ps1, Rpl18, Rpl19, Rpl21, Rpl24, Rpl26, Rpl27, Rpl27a, Rpl28, Rpl29, Rpl3, Rpl35, Rpl36, Rpl37, Rpl6, Rpl7a, Rpl8, Rpl9,
Rplp0, Rps10, Rps11, Rps12, Rps14, Rps15, Rps16, Rps18, Rps19, Rps2, Rps21, Rps23, Rps3, Rps4x, Rps5, Rps7, Rpsa, RT1-CE12, RT1-CE16, RT1-S3, RT1-A, Rtn1, Scgb1a1, Scnn1b, Sdc4,
Sec62, Serbp1, Serinc5, Serpina1, Serpina3c, Serpinb9, Sftpc, Slc25a1, Slc3a2, Sncg, Sod2, Sparc, Spint2, Sptan1, Ssr4, Stat1, Stk10, Tagln, Taldo1, Tcn2, Tecr, Tf, Tgfb3, Tjp1, Tkt,
Tmbim6, Tmsb10, Tmsb4x, Tnfrsf21, Tomm6, Tpi1, Tpm2, Tsc22d1, Tspan3, Tspo, Tuba1c, Txnip, Uba52, Ubb, Ube2j2, Uqcr11, Uqcrfs1, Use1, Vps29, Zfp36l1

Down-regulated or lower (254):
Aadat Aanat Adrb3 Agt Ahnak Aifm1 Alas2 Areg Atp2c1 Atp5pb Atp5po Auh B2m Becn1 Bhlhe41 Bnip3l Brcc3 Btd C1r C1s Calm1 Cat Ccnl1 Cd151 Cd24
Cd48 Ces1d Cfd Chordc1 Cidea Cltc Cma1 Cmtm6 Cnbp Cnn3 Col1a1 Col1a2 Col3a1 Col5a2 Cox4i1 Cox7b Cr1l Crp Csn1s1 Csn1s2a Csn2 Cst3 Ctsh Ctsl Ctss
Cxcl13 Cyp2d4 Cyp2e1 Dcaf6 Ddx3x Dhx9 Dmtf1 Dnaja1 Dnajb9 Dtd1 Dync1li2 Eci1 Eef1a1 Egr1 Egr2 Eif3b Eif3m Eif4g2 Eln Enpp2 Ephx2 Erp29 Ezr F2r Fabp3
Fabp4 Fabp5 Fbln5 Fmo1 Fuca1 G0s2 Gaa Gda Ghr Glycam1 Gnai3 Gns Gpx3 Grb10 H2az1 Hadhb HBA1 Hbb-b1 Hikeshi Hmgcs2 Hnrnpa2b1 Hnrnpf Hsd17b12 Hsp90aa1
Hsp90b1 Hspa5 Hspe1 Id2 Idh1 Il18 Itgb1 Ivns1abp Klf4 Lalba Hbbl1 LOC100362110 Rps24l7 Rpl19l4 LOC100365106 LOC100366233 LOC361942 LOC499182 LOC499355 LOC501503 Ndufs6 Rpl32l3 Stmp1 Lpl Ltbp1
Map1lc3a Mdfic Mgp Mgst1 Mllt10 Morf4l2 Mrpl13 mt-Co1 mt-Co2 mt-Co3 mt-Cytb mt-Nd1 mt-Nd2 mt-Nd4 Mtch2 Mycbp2 Myl6b Naca Ndufa8 Ndufb4 Ndufb6 Ndufc2 Nfe2l2 Nnt Nphp1
Nudt4 Obp3 Olah Omd Ormdl2 Paics Pcna Pdha1 Pf4 Plaat3 Plekha1 Plin2 Plrg1 Pmepa1 Polr1d Pomp Por Ppp2r5a Prdx3 Prkar2b Prnp Psap Psma3 Psma6 Ptp4a1
Rab11fip3 Rab28 Rack1 Rbp4 Rcn2 Adissp Cd36l1 Rpa3 Rph3al Rpl18a Rpl22 Rpl23 Rpl30 Rpl31 Rpl39 Rpl41 Rplp2 Rps15a Rps17 Rps26 Rps27a Rps29 Rps3a Rps6 Rps8
Rps9 RT1-Da Runx1 S100a10 S100a4 S100b Scd Sdc2 Sdcbp Sdha Sec61b Sel1l Selenop Serinc1 Serinc3 Serpina3n Sfxn1 Sik2 Slc25a3 Slc25a30 HIAT1 Slfn2 Snrpel1 Sod1 Srsf11
Srsf2 Ssr3 Sub1 Suclg1 Sult1a1 Tars1 Tcap Tcp11l2 Thrsp Timp2 Tma7 Tmed2 Tmeff1 Tmem69 Tprg1l Tpt1 Trim8 Tuba1a Tuba1b Twf1 Ubc Ubr1 Ugdh Uqcrc2 Vim
Wap Xdh Ywhah Ywhaz Zfand6

Gene list: FENRETINIDE 5288209 rat GSE3952 sample 3563
Study: GSE3952
